Organism: Homo sapiens
Source: Enrichr library LINCS L1000 Chem Pert
Set type: genes differentially expressed after treatment with a drug or compound
Resource: https://clue.io/

Up-regulated or higher (78):
ASMTL, STX1A, ID4, HUS1, FAM234B, OXA1L, PHC1, IPPK, AMDHD2, ELP4, ID3, C1orf56, CNOT7, ARHGAP33, IL22RA1, HAX1, FUBP1, CHCHD7, ANKRD2, TMEM161A, ATP5F1D, ANK2, CLCN4, ITGB4, PLA2G2E,
KIR3DL1, JUND, GGCX, EIF5A, NPRL3, IER3IP1, HBB, C2orf68, IGFALS, PDE4DIP, BBIP1, PPP1R7, AAK1, ZXDC, MFNG, HTR5A, TP53BP1, GRM5, ABHD6, ATP6V0A1, CACTIN, ALDH6A1, ALDH1A3, HUNK, ADARB1,
RETREG2, ARHGEF17, BNIP3, ZXDB, TSKU, OGFRL1, COPZ1, ATXN2L, ITSN1, ZWILCH, LOX, EFR3B, DDB1, APOA1, TGM2, TCF3, BCLAF1, PPFIBP2, ASAP2, AKR1C1, KRT5, C2orf72, AKAP9, ZWINT, KLHL27,
FRS2, EN2, ASPH

Down-regulated or lower (54):
- STAT5B (signal transducer and activator of transcription 5B)
- SORBS3 (sorbin and SH3 domain containing 3)
- BECN1 (beclin 1)
- FLOT1 (flotillin 1)
- EXO5 (exonuclease 5)
- FBXW12 (F-box and WD repeat domain containing 12)
- HIKESHI (heat shock protein nuclear import factor hikeshi)
- BSPRY (B-box and SPRY domain containing)
- EML3 (EMAP like 3)
- ARHGAP44 (Rho GTPase activating protein 44)
- EIF3B (eukaryotic translation initiation factor 3 subunit B)
- FUBP3 (far upstream element binding protein 3)
- AKT3 (AKT serine/threonine kinase 3)
- GGNBP2 (gametogenetin binding protein 2)
- GUCY1B1 (guanylate cyclase 1 soluble subunit beta 1)
- JADE2 (jade family PHD finger 2)
- SQOR (sulfide quinone oxidoreductase)
- CEP135 (centrosomal protein 135)
- PSMD2 (proteasome 26S subunit ubiquitin receptor, non-ATPase 2)
- HFE (homeostatic iron regulator)
- USP6NL (USP6 N-terminal like)
- GEMIN4 (gem nuclear organelle associated protein 4)
- INPP1 (inositol polyphosphate-1-phosphatase)
- LST1 (leukocyte specific transcript 1)
- FOXG1 (forkhead box G1)
- BCAR3 (BCAR3 adaptor protein, NSP family member)
- DEXI (Dexi homolog)
- CDT1 (chromatin licensing and DNA replication factor 1)
- ATF6 (activating transcription factor 6)
- ARRB2 (arrestin beta 2)
- GET1 (guided entry of tail-anchored proteins factor 1)
- CUL9 (cullin 9)
- CLDN5 (claudin 5)
- TLCD3A (TLC domain containing 3A)
- FKBP4 (FKBP prolyl isomerase 4)
- AGK (acylglycerol kinase)
- ATPAF2 (ATP synthase mitochondrial F1 complex assembly factor 2)
- HK1 (hexokinase 1)
- STAT3 (signal transducer and activator of transcription 3)
- ATP6V1D (ATPase H+ transporting V1 subunit D)
- CUX2 (cut like homeobox 2)
- FAR2 (fatty acyl-CoA reductase 2)
- CYP2C9 (cytochrome P450 family 2 subfamily C member 9)
- CENPC (centromere protein C)
- DNAJA3 (DnaJ heat shock protein family (Hsp40) member A3)
- CHMP6 (charged multivesicular body protein 6)
- RALA (RAS like proto-oncogene A)
- DIAPH1 (diaphanous related formin 1)
- HLA-DPA1 (major histocompatibility complex, class II, DP alpha 1)
- FCER1G (Fc epsilon receptor Ig)
- NRIP1 (nuclear receptor interacting protein 1)
- CUL4A (cullin 4A)
- HBS1L (HBS1 like translational GTPase)
- CHRNA5 (cholinergic receptor nicotinic alpha 5 subunit)

Set: CPC006 RMUGS 6H-BRD-K49371609-0.09
